Set: CPC012 MCF7 6H-BRD-K10554164-10.0
Species: Homo sapiens
Database: Enrichr library LINCS L1000 Chem Pert
Set type: genes differentially expressed after treatment with a drug or compound
Resource: https://clue.io/

Up-regulated or higher (34):
TLE6, METTL4, CD81, PTK2B, MBNL2, CASKIN2, ERLIN1, ABCA1, ESR1, LOXL1, USP14, PROS1, DTL, LOC100170939, ALDOB, CLN3, APEH, CDHR1, CDK10, ANKRD12, CCR9, BAZ2A, EP300, BNC2, B3GALT1,
ERGIC3, RPAP1, FN1, ADRA1A, KCND3, NOC2L, CFLAR, SERPINA6, KANSL1L

Down-regulated or lower (9):
- AAK1 (AP2 associated kinase 1)
- ACOX1 (acyl-CoA oxidase 1)
- CAPN9 (calpain 9)
- CCDC33 (coiled-coil domain containing 33)
- EFCAB11 (EF-hand calcium binding domain 11)
- EID1 (EP300 interacting inhibitor of differentiation 1)
- ZNF787 (zinc finger protein 787)
- ZNHIT3 (zinc finger HIT-type containing 3)
- ZNHIT6 (zinc finger HIT-type containing 6)
